CPC002 HCC515 24H-maprotiline hydrochloride-10.0
Homo sapiens, Enrichr library LINCS L1000 Chem Pert

Set type: genes differentially expressed after treatment with a drug or compound
Resource: https://clue.io/

Up-regulated or higher (47):
HSPH1, PTK2B, EIF5A, FRS2, DSG2, GHR, CA12, BATF, CACYBP, GMNN, CLPX, RNH1, CCHCR1, EP400, CDK2, CBFA2T2, HK2, CLASP2, SPP1, BIN3, HEMK1, DNAJC9, CLEC7A, CASP6, ZSCAN12,
FN1, STK10, B4GALT3, ARPC4, CYP2E1, DLGAP4, ELP4, CH25H, CHRDL1, CDK4, COL1A1, CGREF1, CLCN7, ARMH3, CALM1, HRH3, GNB5, ARHGAP28, ZNF79, ZNF862, NAXD, NOTCH1

Down-regulated or lower (38):
DUSP26, NENF, ITIH4, NPBWR2, B4GALT7, KAT7, DTNB, ITGB3, TAF6, PMP22, PRNP, CYCS, CYLC1, CNOT8, NR2F6, PLEKHH3, ST3GAL6, EID1, TFEB, PMPCA, TCF3, HACL2, ASB1, DAXX, CALM1,
CALU, RARB, AVEN, EPS8, CASP1, KLHL26, PNLIPRP2, BRD3OS, MARS1, ABCE1, KHDRBS3, CACNA1I, ABHD2
